Trans Immune-Regulatory Activities Lincrna-Cox2 GSE105068 1
Mus musculus, Enrichr library RNAseq Automatic GEO Signatures Mouse

Study: GSE105068
Set type: genes differentially expressed between conditions of a GEO RNA-seq study

Up-regulated or higher (250):
Atp13a4, Pira1, Myo9a, Efemp1, Clec16a, Sfxn2, Mier1, S100a9, Igfals, Fnip1, Gm20482, Gapt, Gsr, Slfn8, Foxd4, Atf2, Epm2aip1, H2af-ps2, H2-Eb1, Celf5, Trpm2, Lgals2, Csf3r, Dennd4a, Tbc1d24,
Igfbp6, Stfa2l1, Pura, Tarm1, Xlr3a, Zfp711, Bmpr1b, Gm5874, H2bc18, Zfp87, Mmp8, Ighv1-66, Rgs18, Polr3g, Fam111a, Boll, Slc11a2, Ciita, Prg2, H2-Aa, H2-Ab1, Ighg2b, Mb21d2, Pik3ap1, Dclre1b,
Arl3, Tent5a, Slc22a14, Zfp597, Srp54a, Zfp78, Gda, Cstdc4, Zfp120, Gm21742, Gdf2, Lig4, Rsph3a, Camsap2, Adgre1, Zfp35, Sirpb1b, Kcnc4, Zfp72, Fan1, Kng2, Gm5150, Kazald1, Gm12397, Zfp267,
Ehf, Rspo1, Ranbp6, Chm, Gpr39, Gad1-ps, Ighg2c, Gm26566, Clp1, Kbtbd8, Prps2, Ctse, Cd47, Igkv5-48, Skint3, S100a8, Iars2, Cldn34c1, Jchain, Fam177a, Spata13, Rev3l, Ctsc, Ccdc71l, Xlr4a,
Atp6v0c, Il5ra, Hdhd2, Paqr4, Mefv, Ctsk, Rsbn1, Fcer1g, Pigh, Jaml, Cep43, Lilrb4a, Zfp790, Ighv9-3, Selenbp2, Glipr1, Cd177, Hsd3b2, Slfn4, Fpr1, Slc16a1, Nxpe3, H2-M2, Casp8ap2, Cd74,
Lad1, Tsr1, Fermt1, Scn7a, Zfp747, Bpnt1, Fabp5, Zfp748, Gm45194, Ddx59, Gm21769, Alox5ap, Zfp758, Sycp2, Ly75, Stard5, Zfp993, Zfp719, Lcn2, RP24-78F23.1, Trim30b, Rnf41, Xlr4b, Aqp9, Fam13b,
Cd33, Gm7901, Gvin3, Gm8116, Itgad, Igha, Ros1, Hsd17b4, Kcnrg, Tuft1, Clec4e, Cxcr2, Arhgef38, Eif5, H2-DMb1, Tagap1, Zfp992, Il23r, Atl1, Decr2, Rnps1, Tinag, Ift57, C3ar1, Igsf6,
Cdkn2aip, Chia1, Clec5a, Gpr68, Ankrd9, Ccr1, Gm7887, Mtcp1, Nlrp12, Spink5, Gm9949, Gria3, Tex16, Cxcr6, Speer4c1, Zfp764, Ccr3, H2-Q1, Cd84, RP24-176A1.3, Dhrs9, Srp54b, Rpp25, Rsad2, Rab27b,
Mlst8, Plcxd3, Sacs, Adora1, Ro60, Tnn, Mrgpra2b, Kif5c, Gls2, P2ry13, Sv2a, Slc40a1, Il1rn, Acod1, Gm12693, Igkv5-43, Zfp281, Tmod4, Zfp991, Retnlg, Tbc1d23, Col28a1, Jpt2, Ripk2, Pla2g7,
Slc6a20a, Gpam, Il18rap, Zfp185, Asah2, Crb2, Havcr2, Igkc, Tnfaip8, Capza1-ps1, IL1F9, Tnrc6a, Rora, Fcgr3, Caskin1, Ighg1, Socs4, Pagr1a, Chuk, Zcchc3, AC149090.1, Tlr8, Osbpl8, Clec4d, Fmo4

Down-regulated or lower (250):
Apln, Itga10, Psmd11, Myo10, Sox13, Tsc22d1, Cacng4, Fbln2, Atf7, Slc35a5, Phlda3, Cd1d2, Cd2, Smad7, Gpr83, Nrxn1, Dusp1, Atp6v0c-ps2, Ccn1, Ccr8, Selp, Armc5, Slc66a2, Prnd, Zbtb16,
Grin1, Kmt2d, Fbrs, Men1, Cd300lg, Gm10916, Coro2a, Jun, Csrnp1, Klhl10, Armcx1, Nkiras2, Noxo1, Atxn2, Mterf4, Nr4a1, Nova2, Nap1l5, Tead2, Wbp1l, Epha5, Foxc1, Zfp969, Mark4, Igfbp4,
Rbm33, 6330549D23Rik, Mgll, Adgra3, Ccdc154, Cnbd2, Stxbp1, Junb, Thbs1, Tcim, Bdkrb2, Mcf2l, Sec16b, Slc26a8, Eps8l1, Angpt2, 1700030K09Rik, Ppp1r15a, Emid1, Adamts1, Colgalt2, Gpr37l1, Serpinc1, Rnps1-ps, Med26,
Plaur, Zfp36, Rasal3, Col15a1, Tnnt2, Rflna, Atp23, Il6, Plekhg2, Scnm1, Apold1, Slc6a17, Itga11, Tcf7, Nfil3, Lgr6, Foxo3, Trp53i11, Ccn2, Rnls, B4galt4, Mcpt4, Csta2, Ngf, Tlr2,
Me3, Slc38a6, Egr1, Fosb, Entpd8, Camk2b, Dpysl3, Abca17, Hspbap1, Arfgap1, Cd200, Gm7666, Gm4724, Rps2-ps10, H2bc21, Pagr1b, Armcx2, Tmem242, C1qtnf2, Atf3, Arl4d, Ptgs2, Vash1, Kif5a, Dlg4,
Stmn1, Shank3, Gm14292, Gprc6a, Ddi2, Rps2-ps6, Gm10420, Fbxw4, Nr5a2, N4bp3, Ccna1, Gpr4, Mamstr, Zdhhc1, Dusp2, Prcp, Gm10406, Cd200l1, Scrib, Lrtm2, Tmem252, Tle1, Rasgef1b, Gm6166, Dynlt1b,
Nfia, Tmem181b-ps, Foxf1, Ier2, Hes1, Btg2, Plaat1, Emd, Mlxipl, Gabre, TCTE3, Itga5, Tox2, Upf1, Glb1l3, Rasd1, Parp10, Lrrc8a, Cdk6, Zc3h4, Pced1b, Slc13a4, Nos3, Rabif, Bhlhe40,
Sema4g, H1f2, Sbk1, Ubc, Fibin, Pthlh, Mamld1, Rhob, Fscn1, Osm, Plk2, Irf2bp2, Zfp598, Ier3, Got1, Nppa, Slc27a1, Pim3, Rgs2, Plcb1, Chst15, Slc39a3, Tor3a, Snrnp70, Igkv6-23,
Gm10335, H2ac19, Gm37009, Gm7964, Thbs2, Ahdc1, Abhd10, Gtpbp2, Cyp2e1, Serpine1, Plekhg5, Lyplal1, Capza1, Ubxn6, Bmp2, Nme3, Ndrg4, Lrch4, Fos, Klhl4, Neurl1a, Cxcl2, Zfp579, Zfp972, Sik3,
Gm13301, Stc1, Nmnat2, Rbp4, Kcna5, Pmvk, Morn4, Sik1, Nfkbiz, Chi3l1, Cd40lg, Cpa2, Gm5819, Ptp4a1, Cdk2ap1rt, Safb2, Lmod1, Cttnbp2nl, Socs3, Ngfr, Pyroxd2, Camsap1, Prss41, Depp1, Mta1
